# GSE137818_2_v_7_brca2_mouse

Organism: Mus musculus (genes given as human orthologs)
Source: Harmonizome dataset RummaGEO Gene Perturbation Signatures
Set type: gene perturbation
Association: gene-gene perturbation associations by differential expression of genes across RNA-seq samples from NCBI GEO
Measurement: gene expression by RNA-seq

mouse 4t1 brca1 ko untreated bulk rna seq rep strain balbc/j breast cell line tumor model vs mouse 4t1 brca2 ko immunotherapy treated bulk rna seq rep strain balbc/j breast cell line tumor model (RummaGEO, )

Increased expression (17):
- RPL3 (ribosomal protein L3)
- LRRC61 (leucine rich repeat containing 61)
- ZNF221 (zinc finger protein 221)
- RPS18 (ribosomal protein S18)
- PAX6 (paired box 6)
- CCL5 (C-C motif chemokine ligand 5)
- TMEM51 (transmembrane protein 51)
- RPL26 (ribosomal protein L26)
- RPL29 (ribosomal protein L29)
- ARAP1 (ArfGAP with RhoGAP domain, ankyrin repeat and PH domain 1)
- CD72 (CD72 molecule)
- CLDN7 (claudin 7)
- SYT11 (synaptotagmin 11)
- FOXI3 (forkhead box I3)
- TNFRSF13B (TNF receptor superfamily member 13B)
- APOBEC1 (apolipoprotein B mRNA editing enzyme catalytic subunit 1)
- RPLP0 (ribosomal protein lateral stalk subunit P0)

Study: GSE137818
Link: https://rummageo.com/term-search?q=GSE137818
